Set: BRD-K01772946
Species: Homo sapiens
Database: Harmonizome dataset LINCS L1000 CMAP Chemical Perturbation Consensus Signatures
Set type: small molecule perturbation
Association: gene-small molecule associations by differential expression of gene following small molecule perturbation
Measurement: gene expression by L1000 assay

Increased expression (306):
BPHL, FFAR3, CMA1, PTPRCAP, RPL9, KIT, GCK, IL4R, MS4A2, SEM1, RPL30, PSMD7, ST3GAL2, HAPLN2, FH, IFT74, IMPG1, TREML2, NALF1, NEUROD2, CORO1A, HGFAC, ZNF576, NR1H2, ICAM4,
TLR6, KCNC2, HAAO, GYPE, MAML3, RPLP0, SEMA7A, GCA, CELP, TNNC1, MFAP4, GNMT, SLC9A3, BYSL, IL18BP, ZNF271P, TRDN, IFNW1, ANKRD2, SULT2A1, CDO1, GRAP, MRAP, KCNA1, KHDRBS2,
ABCA6, DIO3, FBN1, MPHOSPH8, MEIS1, NDOR1, MORN1, RPS29, APEX1, WNT2B, EBF2, CPA3, SLC24A2, GJC2, KRT83, FBLN2, DHRS7B, TACO1, SOX2, NBR2, MANF, NLGN4Y, INTS3, TARS2, PYGM,
RPS7, ADRA2A, BMP5, SHH, PRKCG, CRYBB1, CCT5, TNFAIP6, PSTPIP1, DEFB4A, SLC18A2, DMC1, PROC, HINT1, NSUN6, RAB35, PNLIPRP2, RABIF, DBF4B, TXNL1, SH3PXD2A, CCDC51, C10orf95, ATP1A2, MSC,
SUPT3H, ANKRD34C, SUCLA2, MRPL52, PEX5L, DPT, APOBEC3F, DNAJB5, MYBPC2, FLRT2, LIPE, MYL9, MYL2, EEF1E1, P2RX1, SNAP29, NT5M, AGGF1, SIGLEC9, REM1, KCNIP2, RPS27, TTPAL, NOL11, CDYL,
MRPS18B, PLEKHA8P1, NUDT9, MYOZ3, MYOT, CALY, GBX1, PPP1R11, CELA2B, CBFA2T3, GUCA1A, CIDEC, WDR7, HOXA4, SCGB2A1, SARDH, EPB41L4B, FAM215A, RPL39, PSMA5, OSGEP, MXD4, HOXA6, ADRB3, RBM19,
CSF3, PDE1B, KLK14, TPM3, SREK1IP1, RPS13, MED20, PSME3IP1, OGFOD1, GRK1, TPBG, CSRP3, UBE2J1, S1PR4, PTRH2, RFXAP, NRG1, SLC28A3, ST20, ADA, TRMT61A, ISOC1, COG7, ABCA8, PKD1L1-AS1,
ASIP, NAP1L3, SCNM1, CR1, TRMT9B, GRAP2, ICAM5, KMT2D, APOA1, CEBPE, SHANK1, BEND5, WT1-AS, HOXC5, EVX1, CYP2D7, CORO2A, APOBEC2, MTNR1B, STMN3, CASS4, SIRT5, PLN, OR10H3, EMILIN1,
MYL3, PWP1, PLTP, STX18, GNB1L, GRIK3, IL21R, ZSCAN9, NAALADL1, SIGLEC6, NDUFA8, CLIC2, STXBP2, RPL17, MON1B, CYSLTR1, CA7, SIGLEC5, GCNT4, RAB21, DENND1A, PFDN4, KCNK5, TUBGCP4, TUBD1,
ZNF135, TIAM2, RMI1, BTN2A3P, MATN3, SLC10A3, DUSP22, MYCNOS, CLIC1, RPS15, SHBG, KCNB2, TNNC2, ACTA1, LFNG, NEURL1, MYH7, ZNF224, LILRB5, LPAR4, FARS2, GUCA1B, PPBPP2, POLR3B, OPRL1,
FGFBP1, CYP4F2, ZFHX2, COQ8B, SYK, PNLIPRP1, CUZD1, EML1, RPA4, ARID3A, GJA4, CYP46A1, GAD2, GUCA2A, SPAG7, TCAP, TAL1, ABI3BP, SLC35H1, TNNT3, MYL7, NOS2, SLC6A7, ETV3, PDE6A,
FEZ2, ARL3, NAB2, RAB4B, PQBP1, FCAR, NVL, LIG3, ADM2, LPAL2, SLC10A1, APOBEC3B, AANAT, NTRK1, ZNF430, NIPSNAP3B, PRKCB, PCDHB3, UBQLN4, MRPS18A, MFAP3, IBA57, ABT1, PTP4A3, ALPK1,
RASGRP2, RXRG, CASQ1, NDUFAF1, CBARP, TNNI1

Decreased expression (239):
DUSP4, PTPRK, ARIH2, NME1, MAN2B1, NEDD4L, MSN, TPP1, TSN, RAB11FIP5, TMEM51, DDX18, CNPPD1, SLC16A6, SIRT7, HLA-DRB6, RNF10, IL13RA1, ARHGEF12, THAP9-AS1, F12, UBA5, TOP2B, H2BC5, MCM3AP,
FAM168A, RANBP2, FGFR2, SOX9, SLC39A14, TNFRSF10B, DDAH1, RPL13P5, GGA2, ST8SIA1, EPHB4, SOAT1, DLG3, FAT1, PRELID3B, TAF15, DHX40, RPSA, SLC45A2, APLP2, TBCD, ARHGAP29, ANXA2, GSPT1, PPP3CC,
LUZP4, PLAAT1, MET, PRRG1, PTPN18, ADM, RSAD1, SOCS6, USP12P1, GADD45B, PPP1R3C, INSIG2, MICAL1, ZNF408, SEMA4F, PPP2R3A, CCDC7, ZNF395, PPM1F, KCTD9, BGN, PCGF2, STC2, NAV2, FOSL2,
PSME3, MSL2, SERPINE2, MLANA, MYO6, POFUT2, ZNF280B, CHCHD7, BMPR2, PSME4, CUL4B, ARHGAP5, ARSJ, LRRC14, MKRN2, HBS1L, TPD52, SH3BGRL3, IL17RB, HLA-F-AS1, SNRNP200, ADARB1, CLASP1, GNG12, PDE4B,
SLC5A4, NEIL1, NAP1L4, SEC24B, KLHL25, NEK4, NPAS2, ALK, GAPDHS, ATM, DDX3X, ECM1, VIM, MAPKAPK2, PRKACG, CRIM1, REPIN1, CD151, GNPTAB, SQSTM1, SWAP70, FARP1, GPR137B, CARS2, TRIM62,
TECTA, GSTM4, SIN3B, PPFIBP2, RETREG3, CARS1, DOCK9, IRX4, NGLY1, FNBP1L, CALCOCO2, CELSR3, PLA1A, ZNF195, TUBG2, ENAH, SUN1, UGT8, SH2D4A, C2CD3, GLUD1, GPD2, SFMBT1, CDCP1, ARL8B,
MTUS1, BDNF, RAF1, RGP1, SNX13, SEC23B, LONP1, HOXC10, RAB17, ZNF528, AZGP1, XYLT1, MEN1, OXCT1, ANKLE2, SF3B2, ENG, TNKS, SAC3D1, FUBP3, TSPAN9, POLR2L, COPS7B, ELK3, GSTT2,
HNRNPH1, NOAZFP, RAB27A, XPO6, SCTR, TRIP6, CEP131, KANSL2, HTRA1, IMPDH1, HRK, TBC1D8, CHIA, EIF2AK3, GCC1, ANXA2P2, CLPB, TYK2, NMT2, SLC67A1, AQP2, CTBP2, TUBGCP2, DRAP1, MFAP3L,
CTNNB1, CDC25B, ACVR1, DDIT3, CGREF1, CEP112, CTDSPL, MKRN1, MYBL1, GAL3ST1, COX8A, JAG2, PILRB, ZNF580, SLCO1B3, UBASH3A, CEP164, GPR17, DAP, SMARCA4, DDX41, SRPX, PRKAG2, LRRC59, PUM2,
SIPA1, BTBD18, FBXL14, TFIP11, RUNX3, OGFRL1, WWP2, RNH1, RNFT2, HIP1R, CTSB, PLA2G15, FJX1, PCNX2
